# BRD-K18173053

Organism: Homo sapiens
Source: Harmonizome dataset LINCS L1000 CMAP Chemical Perturbation Consensus Signatures
Set type: small molecule perturbation
Association: gene-small molecule associations by differential expression of gene following small molecule perturbation
Measurement: gene expression by L1000 assay

Increased expression (252):
RFC2 TAPBPL TWF2 ZNF91 ROM1 PDE1B HEMK1 SECTM1 LRRC23 TMEM121 PARN BARX1 STYXL1 MPI PYCR3 ABHD11 MAK PLA2G7 PPARG CCDC85B COPS6 PACSIN3 METRN SORD DIO3
ING4 HAAO LTBR CYB561D2 ZKSCAN1 C6orf47 SIL1 TMC6 TMEM62 GSDMD HOXC5 ABCG2 MIPEP PDIA2 NDUFAF3 SFMBT1 IGF2BP1 CCN6 GPR162 AGBL2 TSC22D1 CASP4 UNKL GPR161 ERAP2
PDE9A TNS4 AMDHD2 TSR3 PDLIM1 NHERF4 NAGLU FKBP2 CAPN2 NT5C CLXN BAG1 ADGRE5 NUDT18 SHARPIN ESPN ZNF629 ALDH3B1 CSTPP1 DENND5B EVA1B C10orf95 HES1 STAMBP CDH22
CTSS MR1 DYNC2I1 LHX1 TBC1D22A TRPV6 GNB1L ZBBX CHRNB1 UNC5B DTNB EFEMP2 ADCK2 MORN1 GALK1 FZD2 TBL1X LETM1 LMAN1L TTC12 PARP3 CPLX2 OGFOD2 BATF EFCAB6
VPS11 R3HCC1 SIX5 NAAA TMEM186 ZNF205 PTCD1 ZNF768 RAB29 REXO4 HS1BP3 DNPH1 EGFL7 PICK1 NAA80 ABHD14A RNF126 IL18BP HYI MSMB MSRB2 CFAP45 TLE5 EPB41L1 IL9R
SLC25A13 KCTD17 EIPR1 EVX1 SPEF1 DNAAF8 TMPRSS5 NME6 ADM2 PRR34 AGAP2 VILL ADGRG1 A4GALT RAI14 GPRC5B RIPOR1 SDF2L1 CTBP2 DOHH CCDC170 ZMYND10 NR2F1 SNCAIP PARP4
FAM182A RIN1 CD1B SLC52A2 MRTO4 LAMA5 MATN4 ZNF652 POLR1E PCBP4 PKP3 HDAC11 DCTD CD96 CHRNA2 LPCAT3 CFAP46 GAST XPA NFX1 FAM174C THOP1 PDX1 KCNJ6 CORO2A
NAALADL1 AARSD1 STON1 ACADS RPP38 C3orf18 THEM6 TMED1 LRRN2 GFER PIERCE1 TFF1 SLC50A1 LIAS TMEM161A PLSCR3 HYAL2 RRP7A SIRAL2 KCNQ4 TSPOAP1 IGFALS PAQR4 BHLHE41 XYLT2
BCAR3 CLMN CCS LIPF PLCE1 BIN1 EML3 AP4M1 NRXN1 JHY GBX1 CCDC40 IQCK RCC1L NLRX1 TMED3 ZNF771 MKS1 PDE4D PCDHA5 PPP2R5D RAB36 GAS2L1 PSPN VPS35
TRIM16 PEX10 GEMIN7 AXL FAM107A PRKCG XRCC1 DHRS11 IFT140 MYO5C TBX2 LRRC17 NOS1 RSL1D1 SEPTIN9 PLCH2 CHAF1B ORAI3 FBXL8 TPPP TINAGL1 SLC9A5 TUSC2 FRZB EFNA4
PRR7 NRIP2

Decreased expression (169):
RBM25, FMR1, MAPK1IP1L, SUSD6, ACSL4, CUL3, GMNN, PEPD, SLC30A5, PRCC, ANKRD12, FAM193B, KPNA2, ACBD3, CLINT1, AREL1, ZCCHC14, HELZ, RAF1, PRKAB2, DICER1, RB1CC1, ASPM, CDK1, ATG4B,
UBXN2B, CNOT6, CLCNKB, ZNF410, PANK3, PTPN21, OTUD4, FERMT2, AGO3, TOPORS, ATG2B, MBIP, PSEN1, BCOR, YTHDF3, ZNF23, DAZL, RAB2A, MORC3, DYRK1A, ATP6AP2, GAPVD1, OTUD3, MAP3K4, PITPNB,
ATP1A1, SAR1B, NUP62, UBE2D1, HLTF, SS18L1, PRP4K, PPP2R1B, ENY2, OPN1SW, BCAS2, PLEKHF2, ATP6V1A, MAP3K9, NHS, PJA2, CHORDC1, OGT, IFNGR1, NUP153, WDR59, RAD21, USP32P2, HIPK1, CCDC6,
HIF1A, RBM4B, CYP3A7, HSPA2, PRL, UBE2W, SUN1, CNIH4, INPP5B, ARMC9, FBXO5, DCP2, HACD2, SENP5, ELOC, TMEM168, CDV3, RNF44, AP5M1, ICE1, PASK, DNMT3B, SRPRB, CITED2, ROBO1,
IL1RAP, MARK3, HSP90B2P, XPO1, FOXN2, RSBN1, DCAF4, CPNE3, ITSN2, OXTR, LYPLA1, ZBTB11, NXF1, CLK4, CLEC1B, CEPT1, ARL6IP1, CNIH1, GGH, MTERF4, TMX1, YTHDC1, PDCD10, MOB4, GCH1,
IMPA1, HNRNPH3, LRRC8B, RNF138, ZNF335, SHOC2, UTP3, UNC13B, G3BP1, CGGBP1, ZCCHC2, DDX41, ARID4A, CYP4A11, HPSE, BIRC5, SUPT16H, CENPT, SIM1, TDG, ZDHHC17, DNAJC6, HMBOX1, SAP30L, PTBP2,
ITGB5, PLAG1, RCOR1, EIF4A2, SGMS1, KIDINS220, GOLGA5, MBTPS1, RALGAPA1, SEC24A, GPR17, RHCG, FBXO34, TERF1, AP1G1, SCPEP1, WRN, ATG14, WAPL
